DPM3
Homo sapiens, Harmonizome dataset CM4AI KOLF21J CRISPRi Gene Perturbation Atlas

dolichyl-phosphate mannosyltransferase polypeptide 3. Dolichol-phosphate mannose (Dol-P-Man) serves as a donor of mannosyl residues on the lumenal side of the endoplasmic reticulum (ER). Lack of Dol-P-Man results in defective surface expression of GPI-anchored proteins. Dol-P-Man is synthesized from GDP-mannose and dolichol-phosphate on the cytosolic side of the ER by the enzyme dolichyl-phosphate mannosyltransferase. The protein encoded by this gene is a subunit of dolichyl-phosphate mannosyltransferase and acts as a stabilizer subunit of the dolichyl-phosphate mannosyltransferase complex. [provided by RefSeq, Jul 2008] (NCBI Entrez Gene Database, 54344)

Set type: gene perturbation
Association: gene-gene perturbation associations by differential expression of gene A following perturbation of gene B
Measurement: gene expression by RNA-seq

Increased expression (259):
RSPH4A, MOBP, CALR, CDH6, CAMK2A, TRAF3IP3, QRICH2, GLIPR1L2, CTSS, TRIM74, CTRL, SLC2A7, DMRT1, COLEC10, MIXL1, RAMP3, GSDMA, UCP3, GJA4, NOTCH2NLB, GPR12, OR10AG1, HLX, MEIKIN, MYL7,
ZAN, AGTRAP, PLPP4, SIM2, HSP90B1, NPAP1, CD160, TSSK4, PRELP, OR5P2, OR51A7, AGTR1, SPAM1, PASD1, WDR87, SERPINA12, PDYN, TNFSF15, ADAMTSL2, F7, B3GALT2, TMEM217, PSCA, CD69, CX3CR1,
FOXJ1, NPIPA8, TRPV3, RBM6, RASSF10, MUC5B, KCNJ9, PAX6, OLFM4, SSTR4, SSTR5, PLXNB3, GPR20, NCCRP1, LRTM3, NECTIN4, MCHR1, ZG16, HTRA4, RLIM, TBC1D3L, LOC124901872, IQCF1, SMPX, BDKRB1,
H3-5, CFAP65, SPMAP2L, H2BK1, SRARP, GREP1, H4C14, SERTM2, LHFPL7, EZHIP, RTL9, TOMT, TSPAN8, MS4A5, LTF, LRIT3, IDO2, OR51B5, CALCA, DAO, TNFRSF19, PCDHB11, PRB2, OR5H6, MS4A6E,
TFEC, AWAT1, COX8C, STARD6, LRRC3C, GTSF1, PCK1, CELA2A, CLDN22, CDKN2C, CCR9, PGC, PIGZ, GH2, PGR, PCDHGB2, A3GALT2, GPR150, RBBP8NL, AKR1B10, RSAD2, SHOX2, ONECUT3, EDN1, GH1,
POTEI, PPEF2, POU3F2, CARD6, C5AR2, CLEC18B, HPGDS, GSTT2B, CXCR4, DCLK3, LRP4, SPEF1, SMIM10, SCNN1B, LYPD5, ITGA8, PDCD1LG2, SIGLEC15, FAM135B, IFITM5, HOGA1, GOLGA6A, HAVCR1, TPSB2, C11orf16,
SPATA4, EMP1, LMOD3, CRHBP, GPBAR1, FGF6, PGM5, GRIN2C, MZB1, SOX30, EVI2A, CEACAM21, HMX3, GYS2, IL17B, CLCNKB, NLRP9, LRRC24, WAS, PTK6, TMPRSS12, SLCO1C1, CBR3, TEX36, SLC17A1,
TRPM8, FAR2, FOSL2, TAFA1, ADAM21, GLIS1, VSTM2A, RCC1L, WDR5, CCND2, TIMM50, CDH20, PDIA4, FMR1, SAMSN1, PDIA6, TMEM50B, TSFM, LPCAT3, RRP36, NR6A1, KRCC1, TDRD3, MAP1S, ZNF555,
RFTN1, MTHFD2, MCU, BEST1, LMNA, HSPA5, GTF2A1, ZNF133, UPP2, CENATAC, TMED9, RNF181, SH3GL1, CHMP7, NSD1, SDF2L1, TNFAIP8L2-SCNM1, CFAP119, SNRPF, CYRIB, EXOSC9, PGAP2, PROK2, FTCDNL1, FAM241A,
NTAQ1, ABRAXAS2, CADM4, RPL14, NVL, EBLN2, GRHL1, BBX, ZMYM3, TMEM92, FBXW4, CLOCK, NFASC, AGPAT3, RECK, LRP1B, GRID1, ANKRD13B, CEP41, IQSEC1, NFYA, KLF13, TMEM47, CBX5, BAG1,
GPM6A, POLR1G, LANCL2, GSAP, CA8, ADCY2, GOT1, DOHH, PELP1

Decreased expression (110):
LZIC, MMP26, ZNF641, CCDC175, SSC5D, FCRL5, NUSAP1, PCGF3, THEM5, MST1, ABCC3, STMND1, GOLGA4, DHX8, DYDC2, MAP3K6, BAAT, AZU1, STX4, RAPSN, BMP3, ITIH6, TOMM20L, DEPDC1B, TPH1,
DKK2, LURAP1L, OR14A2, DORIP1, FOXP2, MATCAP2, SNRNP200, MESP1, AMN, RGPD5, HTR1B, RHCE, TMPPE, KY, WNT4, GOLGA8T, ODAD1, IGSF22, SASH3, CLEC4G, JAK2, TFEB, PARVG, C2CD4D, APBB1IP,
FAM186B, KIAA0040, C22orf15, PLEKHA3, MOK, TTC7A, FAM124B, TSPAN7, KIAA1958, VSIG1, DPM3, ANKRD27, EBP, NDUFA8, TRIM52, ADD3, FAM219A, NTNG2, ZNF490, GPX8, MLH1, TLL1, SERF1B, RANBP3L, SOCS5,
PRRT2, UBA6, ATM, PHACTR4, CCNT1, FN3KRP, WDR20, TBKBP1, GJD3, TCEANC, ZDHHC7, ZNF518B, SMAD9, CDH22, GET4, DDX47, MYRFL, EFNA3, RHEB, SERHL2, CDC42, RAB8A, CES2, TRAPPC6A, TUT4,
CYP3A7, PLEKHG3, GMPR2, KAT14, SMS, DSC2, CA13, COX20, SYNE4, TNFRSF25
